# BTK knockdown 96h A549

Organism: Homo sapiens
Source: Enrichr library L1000 Kinase and GPCR Perturbations
Set type: genes differentially expressed after knockdown, knockout, mutation or overexpression of the named gene
Resource: https://clue.io/

Up-regulated or higher (300):
GSC2, SIGLEC6, LCMT2, EPCIP, RUNX1T1, DAB1, RAPGEF3, PHF20L1, GCKR, EPB42, SKI, RPL13, TAF1, FAM149B1, KCNS1, TMEM254, ERCC4, PRO2012, CNNM1, ACKR4, ATG12, PTH, NIT1, KIR3DX1, FCGR1BP,
XRCC2, NVL, MED9, SPRR3, PSTPIP2, NOTCH3, N4BP2L2-IT2, ZMAT3, HERC4, NPIPA1, ZFYVE9, RPL5, C8orf44, VPS8, PODNL1, TNFRSF11A, DELE1, GREB1L, DKFZP547G183, ZNF394, DAPP1, IL5RA, PKD2, RNF19A, UCP1,
TRIM10, UBXN7, TCAF1, SPG7, SCAI, MARK3, ETV3, OR2J2, MLL4, PRKCG, ZNF783, LTK, HOXA3, SYT12, LOC100294145, ANKRD36BP2, FPR3, WNT1, FAM106A, ZCWPW1, LILRP2, HFE, HEATR6, WIF1, CSRP3,
GON4L, GP5, FOXD3, PDE4C, TEX13B, RFXAP, PFKFB2, BTN2A3P, KLHL35, ZNF223, ZNF471, ZSCAN26, EVI5, RASGRP2, LEFTY2, TNFRSF4, ZC3H11A, TAS2R8, SPTBN5, ACOX3, PSMA5, RARS2, HOXA2, SEMA6A, SCAPER,
ACSS3, LOC51145, SLC6A5, UTRN, EIF3M, SYCE1L, PTPN22, EPHA1, RARS1, GLRX, TBX5, NOX5, VRTN, TAGLN2, TEX15, SERTAD3, PRO2964, LOC100131510, FAM224A, RAB9BP1, AFAP1, NPY2R, RFX3, ZNF814, PNMA2,
VENTX, CHRNB4, ARFGEF1, GLP1R, ATF6, MTNR1A, RPS7, FRMPD1, FAM20B, WNT2B, MUM1, GPR52, PHLPP2, RPL9, IQCH, ZNF343, MGC13053, RPS14P3, RALGDS, ZNF507, DENND6B, C14orf93, SENP7, DCAF13, ADCY1,
SERPINB3, GPR75, SPTLC3, GPR21, PDHA1, FLJ21369, TUG1, ATP5F1A, HESX1, MGC4859, TRADD, TSPAN32, NCOA2, FAM13C, PSRC1, ZFHX2, SPTB, AMBN, POLL, GP6, ZNF674, RPL7, SURF1, TJP3, PPARGC1A,
ZNF280D, ELL2, SLC4A10, KIF3A, EFR3B, MYT1, GPALPP1, CARF, TMA7, PGF, ANKFY1, ACSL6, GIT2, ADAM23, CCZ1, RPS14, PAX1, SEC24D, ZC3H7B, IFNA16, VENTXP1, LPL, TBC1D30, CYP2J2, EDA,
LRIG2, BCAN, ZNF214, PCDH11Y, IMPG1, MYO7B, ZNF839, ATP2C2, TH, PPP4R2, HNRNPA3P1, TAS2R14, CYTH4, MAGIX, AFF2, PSG11, SNX7, ELAC2, ARHGEF15, TUB, AKIRIN2-AS1, ZNF614, CCDC121, MUC3A, NOS1,
RUNX1, ZNF81, HS6ST1, KLF17P1, LLPH, ADAMTS12, RGS6, GLRA3, FERRY3, SLC28A2, CNR2, MYH1, CLCA3P, TNK2, SIX3, NPHP1, GNAT2, THAP9, CFAP68, NANS, RAB33B, RAB6B, ASTN1, ERC1, NPAP1,
IL9R, TPR, NMBR, ZC3H3, IL21, EID1, SLC16A10, MUC3B, TBX1, RBM12B, PCDHGA11, COQ8B, ZNF205-AS1, CELSR2, BBS9, TUBGCP4, PHKA2, CEACAM8, ZNF391, TTLL3, GRIA3, MAP1LC3C, TRIO, MC1R, SPINK1,
TLE2, ZNF500, BPESC1, MYOZ2, OGT, SSX3, MCF2, GPR65, ESM1, TRPM6, MTRF1L, FAM135A, BPI, ZNF221, SNX16, OR12D2, RBMXL2, SLC4A5, QTRT1, MRNIP, CPQ, SELENOP, CASQ1, RPL6, TDRD3

Down-regulated or lower (300):
TOP3A RNPEPL1 NABP2 ABCG5 KDM4D CRY2 CACNG1 P2RY2 RNH1 CDK2 CHST12 MAFB CNGB3 ANP32A ZMAT4 MTHFR SRRM1 CRYBB2P1 GPX1 SIDT2 CSRP1 IRGC ABCG4 GSK3A TPI1
KCNC2 GTF2A2 KIAA0040 B3GNT4 CYP20A1 TRIM36 GLUD1 LOC100507284 INSL6 CHST3 TTC23 BTK TTK TRIP12 PUF60 MCTS1 HTATIP2 TRIP13 HMGB1 MMP11 NIN TMEM131L DLL3 POP7 IL24
CYREN SSTR1 TNFAIP1 NNT GPN2 HS3ST1 SHB SPSB3 MECR TXN2 CLIP4 UCP2 STAMBPL1 MARCO STXBP3 ZBED5 COQ2 ASAP3 CARHSP1 BBS7 STK11 NKIRAS2 EBP CAVIN3 PPP2R5A
UBE2D1 RAD51 ORMDL2 POLE SEC14L4 VPS26A LMO1 SH3GL1 PKMYT1 UBE2I KAT8 OTUD7B TRIB3 CASP6 PSMA4 SLC2A2 GFRA3 PLK4 SHCBP1 ABCB7 ASIC3 GTF3C4 HTR1D SMAD6 MKLN1
GTF3C2 BLVRA AMIGO2 KHDC4 PSMC3 MAB21L2 CHAF1A GPR135 CAVIN1 AKAP11 GLB1L PPP2R5D LOC81691 CARD10 KALRN CLTA NINJ2 HTR7P1 SPTBN2 TMCO1 MAGEB4 OBI1 RAD51B GGCX MARCHF7
MARS1 PCIF1 SKAP1 KIF5C TTC33 COL18A1 RCE1 TACC1 HOXC4 SKP2 CYLC1 ANKLE2 NUP160 BARX2 PCBD1 SYNGR2 ATP1B1 IRAK1 GNAI1 CADM4 PHF7 MAP6D1 ZWILCH SLC5A12 GLRA1
B3GAT3 BPNT2 ANKRD12 CEP55 GCGR NPR2 PGAM1 ANXA2P3 NFATC1 FGF18 RNF8 PODXL2 PRKCA KRT35 COX6A1 CCK MYO7A UBA3 COPS8 LEMD3 OR10C1 CSNK1G2 PTGDR DAZAP1 LSM5
DUOX1 MLEC RNF126 SMAGP ARMC6 FZR1 NYNRIN MADD MAF TIMM10 MGAT1 MEP1B CLTB LSM1 CAND2 VWA7 ERBB3 PKLR KRT38 RFX7 NHEJ1 GP2 NECTIN2 PSEN2 SRC
SH3YL1 ANXA4 SIPA1L3 GDF15 TENT4A EPHX3 PRKCH UBA7 C11ORF48 AGPS AKR1C3 PCNA PEX5 THAP10 IGFALS ANAPC13 DPEP3 SEC61A2 RXYLT1 SCN1B ASPHD1 CKAP5 ARFGAP2 ATP8B4 POLR2L
CDCA8 CAB39 CFAP74 GALNT2 KRT76 PROC EDDM3A TNK1 PARG H4C6 LGALS4 CDK2AP1 PSPN GTF3C3 CDR2L MRC2 CWF19L1 PRPF19 MEPCE CDC37L1 SYNJ2 SV2B TNFRSF1A MYO1B HSPBP1
TAFAZZIN PTH1R ABHD17B RPS28 PPP1R17 FUT5 RPS24 ADAM20 SLC35C1 HMOX2 EPS15 ACBD4 ARRB1 SMARCC2 TUBG1 BORCS8 RNF187 GJB3 STK24 FKRP ATP6V0A4 FOXM1 HSD3B1 DCAF11 CRYGC
ATP8A2 TYMS CDK5R2 C3orf52 MAMLD1 TMEM151B POLR2E MAGEB3 RTN4 MEST ATAD3A GFOD3P HPGD GOT2 PAK1 ID1 ZNF536 HMGN5 MAPKAP1 NACA2 TXNRD1 TUBA3D PVALB BCL2L10 DCT
